# CPC014 MCF7 6H-vorinostat-10.0

Organism: Homo sapiens
Source: Enrichr library LINCS L1000 Chem Pert
Set type: genes differentially expressed after treatment with a drug or compound
Resource: https://clue.io/

Up-regulated or higher (144):
- ABCC3 (ATP binding cassette subfamily C member 3)
- ACADL (acyl-CoA dehydrogenase long chain)
- ACAT2 (acetyl-CoA acetyltransferase 2)
- ACO2 (aconitase 2)
- ACTL7A (actin like 7A)
- ADAMTS7 (ADAM metallopeptidase with thrombospondin type 1 motif 7)
- ADCK2 (aarF domain containing kinase 2)
- AGPAT1 (1-acylglycerol-3-phosphate O-acyltransferase 1)
- AKR1C3 (aldo-keto reductase family 1 member C3)
- ALAS1 (5'-aminolevulinate synthase 1)
- ALDH1B1 (aldehyde dehydrogenase 1 family member B1)
- AMDHD2 (amidohydrolase domain containing 2)
- ANGPTL4 (angiopoietin like 4)
- ANK2 (ankyrin 2)
- ANKRA2 (ankyrin repeat family A member 2)
- APBB2 (amyloid beta precursor protein binding family B member 2)
- APOE (apolipoprotein E)
- AQP4 (aquaporin 4)
- ARHGAP28 (Rho GTPase activating protein 28)
- ASIP (agouti signaling protein)
- ASPH (aspartate beta-hydroxylase)
- ASRGL1 (asparaginase and isoaspartyl peptidase 1)
- ATP6V0A1 (ATPase H+ transporting V0 subunit a1)
- ATXN10 (ataxin 10)
- AVP (arginine vasopressin)
- BAP1 (BRCA1 associated deubiquitinase 1)
- BAX (BCL2 associated X, apoptosis regulator)
- BICC1 (BicC family RNA binding protein 1)
- BIRC2 (baculoviral IAP repeat containing 2)
- BNIP3 (BCL2 interacting protein 3)
- BTN2A2 (butyrophilin subfamily 2 member A2)
- C6orf120 (chromosome 6 open reading frame 120)
- CA12 (carbonic anhydrase 12)
- CA5BP1 (carbonic anhydrase 5B pseudogene 1)
- CAPN1 (calpain 1)
- CCDC144A (coiled-coil domain containing 144A)
- CCKBR (cholecystokinin B receptor)
- CCL8 (C-C motif chemokine ligand 8)
- CCNA1 (cyclin A1)
- CCNA2 (cyclin A2)
- CD1A (CD1a molecule)
- CD3E (CD3 epsilon subunit of T-cell receptor complex)
- CD68 (CD68 molecule)
- CDK13 (cyclin dependent kinase 13)
- CDKN2A (cyclin dependent kinase inhibitor 2A)
- CDKN2D (cyclin dependent kinase inhibitor 2D)
- CDS2 (CDP-diacylglycerol synthase 2)
- CEP68 (centrosomal protein 68)
- CEP72 (centrosomal protein 72)
- CEP85 (centrosomal protein 85)
- CHD5 (chromodomain helicase DNA binding protein 5)
- CHIT1 (chitinase 1)
- CHMP4A (charged multivesicular body protein 4A)
- CLU (clusterin)
- CMPK1 (cytidine/uridine monophosphate kinase 1)
- CNPPD1 (cyclin Pas1/PHO80 domain containing 1)
- COL18A1 (collagen type XVIII alpha 1 chain)
- COL1A1 (collagen type I alpha 1 chain)
- COPS7B (COP9 signalosome subunit 7B)
- COPS8 (COP9 signalosome subunit 8)
- COPZ2 (coat protein complex I subunit zeta 2)
- CPNE6 (copine 6)
- CRH (corticotropin releasing hormone)
- CRISP1 (cysteine rich secretory protein 1)
- CSNK1G2 (casein kinase 1 gamma 2)
- CTSS (cathepsin S)
- CYP2E1 (cytochrome P450 family 2 subfamily E member 1)
- DCLK1 (doublecortin like kinase 1)
- DDX52 (DExD-box helicase 52)
- DENND5B (DENN domain containing 5B)
- DHRS12 (dehydrogenase/reductase 12)
- DLGAP1 (DLG associated protein 1)
- DMTN (dematin actin binding protein)
- DNAH3 (dynein axonemal heavy chain 3)
- DR1 (down-regulator of transcription 1)
- DSG2 (desmoglein 2)
- DST (dystonin)
- DUSP1 (dual specificity phosphatase 1)
- EIF2B3 (eukaryotic translation initiation factor 2B subunit gamma)
- EN2 (engrailed homeobox 2)
- ENSA (endosulfine alpha)
- EPHA3 (EPH receptor A3)
- ETV2 (ETS variant transcription factor 2)
- F7 (coagulation factor VII)
- FKBP3 (FKBP prolyl isomerase 3)
- FOSL2 (FOS like 2, AP-1 transcription factor subunit)
- FRS2 (fibroblast growth factor receptor substrate 2)
- GADD45A (growth arrest and DNA damage inducible alpha)
- GHR (growth hormone receptor)
- GNAI3 (G protein subunit alpha i3)
- GRN (granulin precursor)
- GSTT1 (glutathione S-transferase theta 1)
- GTF2H3 (general transcription factor IIH subunit 3)
- H2AX (H2A.X variant histone)
- HBS1L (HBS1 like translational GTPase)
- HCG4B (HLA complex group 4B)
- HERC6 (HECT and RLD domain containing E3 ubiquitin protein ligase family member 6)
- ITGB4 (integrin subunit beta 4)
- KAT8 (lysine acetyltransferase 8)
- KCNF1 (potassium voltage-gated channel modifier subfamily F member 1)
- KIF15 (kinesin family member 15)
- KIR3DL1 (killer cell immunoglobulin like receptor, three Ig domains and long cytoplasmic tail 1)
- LAMA3 (laminin subunit alpha 3)
- LAMP2 (lysosome associated membrane protein 2)
- MACROH2A1 (macroH2A.1 histone)
- MAP3K4 (mitogen-activated protein kinase kinase kinase 4)
- MAPKAPK5 (MAPK activated protein kinase 5)
- MCOLN1 (mucolipin TRP cation channel 1)
- MELK (maternal embryonic leucine zipper kinase)
- MIA2 (MIA SH3 domain ER export factor 2)
- MXI1 (MAX interactor 1, dimerization protein)
- NFIB (nuclear factor I B)
- NOP14-AS1 (NOP14 antisense RNA 1)
- NOTCH1 (notch receptor 1)
- NSG2 (neuronal vesicle trafficking associated 2)
- OGFRL1 (opioid growth factor receptor like 1)
- OPCML (opioid binding protein/cell adhesion molecule like)
- PAGR1 (PAXIP1 associated glutamate rich protein 1)
- PLEKHJ1 (pleckstrin homology domain containing J1)
- PLPBP (pyridoxal phosphate binding protein)
- PLS1 (plastin 1)
- POU3F2 (POU class 3 homeobox 2)
- PPIG (peptidylprolyl isomerase G)
- PPP6R1 (protein phosphatase 6 regulatory subunit 1)
- PRPF18 (pre-mRNA processing factor 18)
- PTK2B (protein tyrosine kinase 2 beta)
- PTPRC (protein tyrosine phosphatase receptor type C)
- PTPRF (protein tyrosine phosphatase receptor type F)
- RAB3GAP2 (RAB3 GTPase activating non-catalytic protein subunit 2)
- RASA1 (RAS p21 protein activator 1)
- RIPOR1 (RHO family interacting cell polarization regulator 1)
- SNHG20 (small nucleolar RNA host gene 20)
- SPIDR (scaffold protein involved in DNA repair)
- STUM (stum, mechanosensory transduction mediator homolog)
- TAF7L (TATA-box binding protein associated factor 7 like)
- TCF20 (transcription factor 20)
- TEAD3 (TEA domain transcription factor 3)
- TEDC2 (tubulin epsilon and delta complex 2)
- TRANK1 (tetratricopeptide repeat and ankyrin repeat containing 1)
- VWA7 (von Willebrand factor A domain containing 7)
- WWC2 (WW and C2 domain containing 2)
- ZWINT (ZW10 interacting kinetochore protein)
- ZXDB (zinc finger X-linked duplicated B)
- ZXDC (ZXD family zinc finger C)

Down-regulated or lower (135):
ARID4B, RFX5, VAV3, HUNK, ATXN1, NRP1, ZNHIT6, TMPRSS3, TSPAN3, CCHCR1, ERG28, FHL2, ATP2C1, RAC2, EPHA3, ALDOC, CASP1, ZNRF4, ERAP1, DOCK6, RAB3GAP1, ALX3, GNPDA1, GRB10, GPR161,
BIN1, ABO, CNN3, ZNF232, CISD1, NRP2, ARHGEF12, CAMK2B, DSP, ARL6IP4, ADSL, METRN, AGK, SMNDC1, NUSAP1, TCERG1, ATP8A1, CACNA1I, ARHGAP25, ZYX, HRH3, BAHCC1, PRDX6, HNRNPDL, CD3G,
EDA, CSPG5, SHB, PTPRJ, RECK, ZNF84, HLA-DRA, ADCY2, FGFR2, ZSCAN12, HLA-DMA, ABHD4, HOXA10, SUB1, POLR1HASP, TMEM258, OXA1L, CALML3, CGGBP1, CGA, PREPL, ASMT, ATP9A, NOSIP, ATP6V0C,
FOXM1, ATP2A3, HMG20B, IGF2R, INF2, PUM2, ELK4, TAT, LPGAT1, MAP2K3, TRAPPC6A, AFF1, NPAS2, DMP1, TMEM230, BMP4, DTX3, CMKLR1, PCM1, DMAC2L, NUP93, ADD3, DNAH17, AASDHPPT, MNAT1,
B3GALT1, PIGF, CDK13, CTRL, BAZ2A, CSNK2A1, CHD3, FHL3, APMAP, ARHGAP44, CLCNKB, DAXX, ABCF2, ASGR1, TCF3, DBP, ZNF839, CLN3, EIF2AK1, CD4, CDK5RAP3, EHD2, YRDC, NQO2, LINC01565,
TMCO1, B3GNT1, CLIC3, TUBB6, CD244, GNPAT, P3H2, TAF6, FBXO11, USP14
